Organism: Homo sapiens
Source: Enrichr library LINCS L1000 Chem Pert
Set type: genes differentially expressed after treatment with a drug or compound
Resource: https://clue.io/

Up-regulated or higher (46):
- ITGB5 (integrin subunit beta 5)
- CYP1B1 (cytochrome P450 family 1 subfamily B member 1)
- TM4SF1 (transmembrane 4 L six family member 1)
- GUCY1A1 (guanylate cyclase 1 soluble subunit alpha 1)
- ASNS (asparagine synthetase (glutamine-hydrolyzing))
- DUSP6 (dual specificity phosphatase 6)
- GOLGA8A (golgin A8 family member A)
- NQO1 (NAD(P)H quinone dehydrogenase 1)
- DDIT4 (DNA damage inducible transcript 4)
- EGR1 (early growth response 1)
- BID (BH3 interacting domain death agonist)
- PHGDH (phosphoglycerate dehydrogenase)
- RPS5 (ribosomal protein S5)
- CHST15 (carbohydrate sulfotransferase 15)
- CCND1 (cyclin D1)
- RARRES1 (retinoic acid receptor responder 1)
- TGM2 (transglutaminase 2)
- OLFM4 (olfactomedin 4)
- MTHFD2 (methylenetetrahydrofolate dehydrogenase (NADP+ dependent) 2, methenyltetrahydrofolate cyclohydrolase)
- COL1A1 (collagen type I alpha 1 chain)
- CHI3L1 (chitinase 3 like 1)
- RPS11 (ribosomal protein S11)
- STAT1 (signal transducer and activator of transcription 1)
- SLC2A3 (solute carrier family 2 member 3)
- ITGB2 (integrin subunit beta 2)
- SLC7A11 (solute carrier family 7 member 11)
- MCL1 (MCL1 apoptosis regulator, BCL2 family member)
- CBS (cystathionine beta-synthase)
- PIEZO1 (piezo type mechanosensitive ion channel component 1 (Er blood group))
- LXN (latexin)
- TFF1 (trefoil factor 1)
- EGR2 (early growth response 2)
- DUSP2 (dual specificity phosphatase 2)
- NXN (nucleoredoxin)
- PKP4 (plakophilin 4)
- DSP (desmoplakin)
- KRT7 (keratin 7)
- RGCC (regulator of cell cycle)
- IGFBP4 (insulin like growth factor binding protein 4)
- DPP4 (dipeptidyl peptidase 4)
- FGB (fibrinogen beta chain)
- SLAMF7 (SLAM family member 7)
- CP (ceruloplasmin)
- FN1 (fibronectin 1)
- MMP12 (matrix metallopeptidase 12)
- ENTPD1 (ectonucleoside triphosphate diphosphohydrolase 1)

Down-regulated or lower (43):
- ANXA1 (annexin A1)
- ATMIN (ATM interactor)
- BEX1 (brain expressed X-linked 1)
- CCNE2 (cyclin E2)
- CEBPA (CCAAT enhancer binding protein alpha)
- DAAM1 (dishevelled associated activator of morphogenesis 1)
- DACH1 (dachshund family transcription factor 1)
- DKK3 (dickkopf Wnt signaling pathway inhibitor 3)
- EFEMP1 (EGF-like fibulin extracellular matrix protein 1)
- EPB41L4B (erythrocyte membrane protein band 4.1 like 4B)
- F13A1 (coagulation factor XIII A chain)
- FEZ1 (fasciculation and elongation protein zeta 1)
- FHL1 (four and a half LIM domains 1)
- IFI27 (interferon alpha inducible protein 27)
- IGFBP6 (insulin like growth factor binding protein 6)
- IGFBP7 (insulin like growth factor binding protein 7)
- IGHM (immunoglobulin heavy constant mu)
- JCHAIN (joining chain of multimeric IgA and IgM)
- LTBP1 (latent transforming growth factor beta binding protein 1)
- LYZ (lysozyme)
- MAP4K4 (mitogen-activated protein kinase kinase kinase kinase 4)
- MS4A1 (membrane spanning 4-domains A1)
- NMRK1 (nicotinamide riboside kinase 1)
- NPTX2 (neuronal pentraxin 2)
- PLK2 (polo like kinase 2)
- PRKACB (protein kinase cAMP-activated catalytic subunit beta)
- PRKAR2B (protein kinase cAMP-dependent type II regulatory subunit beta)
- PRUNE2 (prune homolog 2 with BCH domain)
- RGS13 (regulator of G protein signaling 13)
- RIPOR2 (RHO family interacting cell polarization regulator 2)
- SERPINB2 (serpin family B member 2)
- SERPINE2 (serpin family E member 2)
- SPARC (secreted protein acidic and cysteine rich)
- SQLE (squalene epoxidase)
- TDRD7 (tudor domain containing 7)
- TLE1 (TLE family member 1, transcriptional corepressor)
- TLE4 (TLE family member 4, transcriptional corepressor)
- TNNT1 (troponin T1, slow skeletal type)
- TOX (thymocyte selection associated high mobility group box)
- TRIM22 (tripartite motif containing 22)
- TSPAN7 (tetraspanin 7)
- TUBA1A (tubulin alpha 1a)
- TUBB2A (tubulin beta 2A class IIa)

Set: LJP009 HEPG2 24H-dasatinib-3.33
